Organism: Homo sapiens
Source: Enrichr library LINCS L1000 Chem Pert Consensus Sigs
Set type: genes differentially expressed after treatment with a drug or compound
Resource: https://maayanlab.cloud/sigcom-lincs/#/Download

Up-regulated or higher (247):
CRYBG1, F2RL1, SERPINF1, LY6D, SASH1, AREG, CA2, ARL6IP1, LPL, KLK10, SPP1, TAGLN, HOPX, LDB2, LAD1, XPO7, FLT3, AOC1, VEGFD, ZNF706, B4GALT6, MT1H, MGP, MT1G, TSPAN3,
FABP7, IGF2BP2, RAB15, VPS35, MT1X, MATN2, FAR2, THBS2, NAP1L3, HNRNPL, EIF2S3, CRABP1, DEPTOR, NDFIP1, PSD3, AQP1, PEG3, JPT1, ELF1, S100B, ISG20, NUDT11, SLC35E3, PTPRE, SCRG1,
AKR1B10, MYBPC1, RIPK2, ERAP1, FERMT1, NFIB, TMEM100, TCEA1, CXCL8, RNH1, ABCA8, PUF60, AMPH, ERBB3, PLP1, ASPN, GOLGA8H, GNAI1, PLS3, BAALC, GPR137B, CLDN5, LYVE1, CXCL14, ANPEP,
VWF, CCL20, BGN, PRKCH, PTX3, AKAP7, ZFP36L2, GTPBP8, MXRA7, SPINK1, PNMA2, FGFBP1, CAST, RFC5, XYLT1, MAPT, MT1F, TUBB2A, GPM6B, CD200, RGS4, PPIC, CD93, PBLD, CCN2,
MMP16, SRPX, ZBTB10, KRT5, SORBS3, DEFB1, CFI, PROM1, TYRP1, RNF39, HOMER1, MTDH, ERLIN2, CHRDL1, CDKN1B, FMO2, RAB29, IFI27, MTUS1, IER3IP1, THBS4, ISLR, SEMA5A, IL1RAP, GAP43,
CLINT1, PLCB1, TUBB2B, AK4, SLC16A2, SERPINB5, COL14A1, TSPAN7, PLLP, NUTF2, TRIM29, GATM, PI3, FGF1, KRT14, HLA-DRA, MEF2C, CRYAB, ANXA1, KLF2, TMT1A, MT1E, NDRG2, NFATC3, MT2A,
SLC35A5, GAS1, LRRC17, PPIB, TOR1A, SRPX2, MFAP3L, CXCL3, CDO1, ATP6V1H, CXCL2, ENDOD1, PABPC3, GPX7, FCGBP, EGR3, TDRD7, AZIN1, RCAN1, DSG3, LAMA3, IQGAP2, ACTA2, MTMR11, HLA-B,
BBOX1, LYPLA1, CPT1A, SMC1A, SEL1L, S100A10, PMP2, MPPED2, AK5, OPHN1, SPRR1B, A2M, NID1, CDC20, OXTR, COL5A2, OLFML3, SDC1, PTN, IL17RB, VSNL1, AKAP12, SPARC, SOX10, DOK5,
PKNOX2, ASS1, KRT1, PTPRZ1, IFRD2, SPIN1, GPRC5B, PPP2R2B, TXNDC9, CXCL12, SYNM, FEZ1, CX3CL1, RBP1, ADGRL2, CLDN10, FABP4, ALDH1A3, ARHGAP32, IMPDH2, WASHC4, PAPSS2, LHFPL6, COX5B, TMSB15A,
COMMD8, CASP2, C2CD5, HPGD, PLSCR4, ID4, CRABP2, EFNA1, ITM2C, TFPI, MT1HL1, COPZ2, LSM5, GABRP, PTGIS, NES, CCK, LAMP5, GRB14, ALDH5A1, HEY1, HEY2

Down-regulated or lower (243):
RUNX3 RPS4Y1 TMEM147 EPHB2 MMP3 MMP9 CCDC86 HLA-DQB1 HMGCS1 GNA11 AOAH CRISP3 CD55 CBFA2T3 SLC29A1 NTS CD1E CD86 GBP1 COL4A6 NUPR1 PSAP CFB HDC TGFBI
NPL DVL1 PMP22 TSC22D1 ARL8B DGCR2 PLXNB2 MAGEA6 SOCS1 MTCL1 FAM117A NAGK CD40 E2F2 P2RY13 SLC44A4 TLN1 PLA2G7 ADAMDEC1 KIF5B CNPY3 TSPAN4 NAPA TMEM158 EMP3
ANKRD27 TLR1 CLDN1 CCR2 L1CAM EIF1AY PAX6 PNKP IL7R MEIS2 MAGEA3 DNAJA3 NVL AKR1B1 KCNMA1 INSM1 MLPH TRAPPC3 C2 CD46 POLR2I TLR4 FGL2 COL4A5 CLC
SUN1 APOBEC3B ITK WFDC2 CHKA RPL10 CPB1 RIN2 NXN ZDHHC11 CST1 COL9A2 ACSL1 AMPD3 CXCL10 CBX7 IFI44L TPSB2 MAP7 ADGRE2 PXN LUC7L3 MMP1 OGFRL1 TPCN1
CHST2 RRS1 NCKAP1L RPS6KA5 CHN2 PRG2 ITPR3 ORC1 TESC CLU FOLR1 PON3 DSE CCL19 FCN1 ABCC4 GDF15 KANK1 PRKAR2B KRT81 NFE2L3 IGSF6 TFEC REG1A ABCC5
CST2 BASP1 NADK ATP2A3 SLC7A7 CST4 CD4 CXCL13 DHDDS CBX6 MYO1D ZNF692 ATG101 CD44 FIS1 CLEC10A CEACAM8 ODC1 RNF167 KDM5D CLGN CD27 PHACTR2 ANXA3 MSMB
AIM2 CPA3 FPR1 CD7 FYB1 MNDA HLA-DMB MAGEB2 TNFAIP2 CD2 KLK2 SSX1 RERE CXCL9 CDC42EP3 LIMCH1 KRT7 KCNK3 CHGB CCR7 CCL8 LIMD2 ARID1A SERPINI1 SSBP2
OSBPL3 PFKM CKB IDO1 TYMP PILRB TBC1D8 FPR3 PEG10 GABRE NGDN FXYD2 FOXF1 HSPA6 CD8A FGR SLC25A14 TGFB1 CYBB CHI3L1 ABCC10 DEGS1 SNAP25 EHBP1 TBL2
ENO2 PAX5 TGM2 KCNN4 ZNF146 NFE2 CD48 CXCL11 PRAME SAMSN1 CDCP1 BIRC3 FUCA1 IL11 CDC34 LEF1 LGALS2 TPSAB1 APOBEC3A ASNS TLR7 LDOC1 MAP3K5 MEIS1 P4HTM
CPVL ALOX5 CHGA UBE2D1 INPP5A FABP6 MLLT3 FCGR2C ARNT2 LSS ELF4 LPXN CELSR1 TLR8 COL15A1 CTSL STC1 AXL

Set: MLN-2480
